Gene list: BRD-A10523515_GSK-429286A_A549_24_h_1.11_um
Species: Homo sapiens
Database: Harmonizome dataset LINCS L1000 CMAP Signatures of Differentially Expressed Genes for Small Molecules
Set type: small molecule perturbation
Association: gene-small molecule associations by differential expression of gene following small molecule perturbation
Measurement: gene expression by L1000 assay

Increased expression (9):
HLA-DQA1, IGHD, LTF, LYN, MLPH, RAP1GAP, SCGB1D2, SCGB2A2, SPON2

Decreased expression (5):
TM4SF1, SERPINE1, CRIP1, S100A2, COL5A2
